Organism: Homo sapiens
Source: Enrichr library HDSigDB Human 2021
Set type: gene signatures collected for Huntington's disease research
Resource: https://www.hdinhd.org/

Genes (214):
RBM4, CBLN4, VPS37B, ZNF708, WFDC21P, EYA4, MLKL, ARHGAP25, NCDN, BMX, ZNF107, ZNF239, INF2, FOLH1B, CFAP36, PKIB, ZNF99, ZNF728, PKDCC, DYTN, BRI3BP, ZSCAN5C, TRMT61A, ZNHIT2, ERBB2,
LY6E, SELENOP, ZNF670, ANK2, LINS1, NLGN4Y, IFNA16, ZNF22, UCKL1, PRKAR1A, TSPYL5, IFRD1, PCDH7, IFNA7, DDI2, SMIM10L1, IFNA2, ZNF732, ABCC5, IFNA6, NAGPA, LRRC3, NECTIN3, IFNA4, ZNF716,
GRWD1, ARHGAP40, TFDP2, MTUS1, ZNF595, TRMU, SAFB2, PITPNC1, ZNF136, HUS1B, PPP1R8, BAIAP2, PCDHB12, ENPP2, CYP26A1, DNAJC12, ZNF208, CEP126, CNOT7, ZSCAN5B, RANBP6, SERPINE1, PPAN, CHCHD2, FRAT2,
ZNF729, MBD3L3, RBM14-RBM4, IFNA14, CCN2, RSU1, ZSCAN5A, UTP14C, ZNF90, TEX14, PCSK5, NLGN4X, CTRL, DIP2A, FGFR3, ZBTB2, BID, EMC1, UTP14A, SLC30A6, THBS1, TMEM201, HMOX1, ANXA2P2, IFNA10,
PDSS1, ZNF726, ZNF718, IFNA21, PRND, RRM2, CTSG, ZNF117, PTBP2, PAFAH1B2, PCDHB11, ELK4, H2AC8, MANF, TEPSIN, L3HYPDH, ZNF124, TAGLN, DYNLRB1, WDR1, CIDEB, ZSCAN5DP, ZNF202, MBD3L2, STRN,
TMTC3, CYCS, MBD3L4, SNHG7, VDR, MVD, PCDHGB5, CHN2, TNIK, MBD3L5, ECM1, STMN4, GTF3C4, NCBP2AS2, CNN1, ARL4A, EIF2AK1, MAT2A, POLR2L, CCN1, DRAXIN, EZH2, MBD3L2B, ZNF418, SYNGAP1,
SLC7A5, ZNF597, MAP1B, RPRM, SLTM, FOLH1, OGFOD1, ADM, PIGW, PABIR1, ANXA2, KTN1, RBM14, HDLBP, THEM6, LANCL2, IFNA5, AFG2A, SNORD35B, PPAN-P2RY11, TCTA, EML1, ATP6V1C1, IFNA17, ZNF490,
ZNF286B, ZNF286A, KCNN2, TOE1, ASIC4, NOP16, MCAT, CRYBB2, HHLA1, H2AC4, DEGS1, PPRC1, ID1, CREB5, ZFP36L2, LRRTM4, ZNF91, SOCS7, ING3, MGAT4C, HESX1, ZNF880, SNTB1, TMEM185B, NFATC1,
SLC13A3, LEFTY1, BMP4, IFNA1, CHCHD2P9, ADAMTS1, PPP2R2B, ERBB3, IFNA8, GLIPR1, IFNA13, CTSF, ANTXR1, PICALM

Set: Down-regulated Genes In Corrected iPSCs Vs HD iPSCs GSE93767
Study: GSE93767
